BRD-A39996500_radicicol_SKBR3_24_h_0.04_um
Homo sapiens, Harmonizome dataset LINCS L1000 CMAP Signatures of Differentially Expressed Genes for Small Molecules

Set type: small molecule perturbation
Association: gene-small molecule associations by differential expression of gene following small molecule perturbation
Measurement: gene expression by L1000 assay

Increased expression (107):
- HNMT (histamine N-methyltransferase)
- RSL1D1 (ribosomal L1 domain containing 1)
- AZGP1 (alpha-2-glycoprotein 1, zinc-binding)
- ITGA6 (integrin subunit alpha 6)
- SFTPC (surfactant protein C)
- HSPD1 (heat shock protein family D (Hsp60) member 1)
- MAN2A1 (mannosidase alpha class 2A member 1)
- GAS1 (growth arrest specific 1)
- TUG1 (taurine up-regulated 1)
- CRYZ (crystallin zeta)
- GSTT1 (glutathione S-transferase theta 1)
- ABLIM1 (actin binding LIM protein 1)
- SH3BP4 (SH3 domain binding protein 4)
- ARFIP2 (ARF interacting protein 2)
- AHSA1 (activator of HSP90 ATPase activity 1)
- AHCYL1 (adenosylhomocysteinase like 1)
- CCNG2 (cyclin G2)
- CCNG1 (cyclin G1)
- CTSZ (cathepsin Z)
- ALDH1A3 (aldehyde dehydrogenase 1 family member A3)
- S100A10 (S100 calcium binding protein A10)
- SCRN1 (secernin 1)
- DLK1 (delta like non-canonical Notch ligand 1)
- NEBL (nebulette)
- CTSH (cathepsin H)
- PPP1R3C (protein phosphatase 1 regulatory subunit 3C)
- SLC5A3 (solute carrier family 5 member 3)
- H2AC25 (H2A clustered histone 25)
- TNFSF10 (TNF superfamily member 10)
- MYO5C (myosin VC)
- NBR1 (NBR1 autophagy cargo receptor)
- CD55 (CD55 molecule (Cromer blood group))
- 1060P11.3
- BCL6 (BCL6 transcription repressor)
- RHOBTB3 (Rho related BTB domain containing 3)
- AMFR (autocrine motility factor receptor)
- IFITM1 (interferon induced transmembrane protein 1)
- WSCD1 (WSC domain sialate O sulfotransferase 1)
- COL2A1 (collagen type II alpha 1 chain)
- GPATCH8 (G-patch domain containing 8)
- CORO1B (coronin 1B)
- ZKSCAN1 (zinc finger with KRAB and SCAN domains 1)
- SFTPB (surfactant protein B)
- TPD52L1 (TPD52 like 1)
- XBP1 (X-box binding protein 1)
- DPP4 (dipeptidyl peptidase 4)
- ZMYM2 (zinc finger MYM-type containing 2)
- CDK19 (cyclin dependent kinase 19)
- MUC4 (mucin 4, cell surface associated)
- SLC19A2 (solute carrier family 19 member 2)
- SLC6A14 (solute carrier family 6 member 14)
- TRIB2 (tribbles pseudokinase 2)
- STAT6 (signal transducer and activator of transcription 6)
- MYL1 (myosin light chain 1)
- CAPN6 (calpain 6)
- ECHDC2 (enoyl-CoA hydratase domain containing 2)
- RXYLT1 (ribitol xylosyltransferase 1)
- MYBPC1 (myosin binding protein C1)
- TBC1D9B (TBC1 domain family member 9B)
- CALCA (calcitonin related polypeptide alpha)
- MSLN (mesothelin)
- SCNN1A (sodium channel epithelial 1 subunit alpha)
- GSTM3 (glutathione S-transferase mu 3)
- PDZK1IP1 (PDZK1 interacting protein 1)
- MDFIC (MyoD family inhibitor domain containing)
- CFB (complement factor B)
- PCMTD2 (protein-L-isoaspartate (D-aspartate) O-methyltransferase domain containing 2)
- GLS (glutaminase)
- BAG3 (BAG cochaperone 3)
- ADGRG6 (adhesion G protein-coupled receptor G6)
- BAZ2B (bromodomain adjacent to zinc finger domain 2B)
- PLAGL1 (PLAG1 like zinc finger 1)
- ZBTB18 (zinc finger and BTB domain containing 18)
- ERBB3 (erb-b2 receptor tyrosine kinase 3)
- SH3YL1 (SH3 and SYLF domain containing 1)
- ACSM3 (acyl-CoA synthetase medium chain family member 3)
- SPATA20 (spermatogenesis associated 20)
- ENPP2 (ectonucleotide pyrophosphatase/phosphodiesterase 2)
- OBSL1 (obscurin like cytoskeletal adaptor 1)
- MVP (major vault protein)
- PHACTR2 (phosphatase and actin regulator 2)
- PDCD4 (programmed cell death 4)
- MOAP1 (modulator of apoptosis 1)
- DNAJB6 (DnaJ heat shock protein family (Hsp40) member B6)
- SPAG16 (sperm associated antigen 16)
- SLC2A10 (solute carrier family 2 member 10)
- TGFBR3 (transforming growth factor beta receptor 3)
- NIPSNAP1 (nipsnap homolog 1)
- KLK11 (kallikrein related peptidase 11)
- GATM (glycine amidinotransferase)
- RPL22 (ribosomal protein L22)
- SLC34A2 (solute carrier family 34 member 2)
- TFRC (transferrin receptor)
- SLC38A1 (solute carrier family 38 member 1)
- PCCA (propionyl-CoA carboxylase subunit alpha)
- TNNC1 (troponin C1, slow skeletal and cardiac type)
- EPB41L3 (erythrocyte membrane protein band 4.1 like 3)
- TGM2 (transglutaminase 2)
- GRSF1 (G-rich RNA sequence binding factor 1)
- FXR1 (FMR1 autosomal homolog 1)
- VAMP8 (vesicle associated membrane protein 8)
- RPL31 (ribosomal protein L31)
- TOB1 (transducer of ERBB2, 1)
- HSPA1A (heat shock protein family A (Hsp70) member 1A)
- N4BP2L2 (NEDD4 binding protein 2 like 2)
- TST (thiosulfate sulfurtransferase)
- BEX4 (brain expressed X-linked 4)

Decreased expression (113):
- EIF5A (eukaryotic translation initiation factor 5A)
- ID3 (inhibitor of DNA binding 3)
- PTN (pleiotrophin)
- CDC6 (cell division cycle 6)
- IKBKE (inhibitor of nuclear factor kappa B kinase subunit epsilon)
- IGHD (immunoglobulin heavy constant delta)
- OLFM4 (olfactomedin 4)
- UCHL1 (ubiquitin C-terminal hydrolase L1)
- CLTB (clathrin light chain B)
- LMO3 (LIM domain only 3)
- GAL (galanin and GMAP prepropeptide)
- COL14A1 (collagen type XIV alpha 1 chain)
- MIR9-1HG (MIR9-1 host gene)
- MYH11 (myosin heavy chain 11)
- DPYSL2 (dihydropyrimidinase like 2)
- CA12 (carbonic anhydrase 12)
- PLPP3 (phospholipid phosphatase 3)
- CEACAM5 (CEA cell adhesion molecule 5)
- CA2 (carbonic anhydrase 2)
- TUBB4B (tubulin beta 4B class IVb)
- MELK (maternal embryonic leucine zipper kinase)
- ACOT7 (acyl-CoA thioesterase 7)
- GGH (gamma-glutamyl hydrolase)
- HOXA10 (homeobox A10)
- AEBP1 (AE binding protein 1)
- LRRC17 (leucine rich repeat containing 17)
- NTRK2 (neurotrophic receptor tyrosine kinase 2)
- KRT15 (keratin 15)
- JAG1 (jagged canonical Notch ligand 1)
- EIF5 (eukaryotic translation initiation factor 5)
- AREG (amphiregulin)
- FCGBP (Fc gamma binding protein)
- LTF (lactotransferrin)
- EPHA3 (EPH receptor A3)
- JADE2 (jade family PHD finger 2)
- ID1 (inhibitor of DNA binding 1)
- DUSP4 (dual specificity phosphatase 4)
- IL32 (interleukin 32)
- CALM1 (calmodulin 1)
- MYBL2 (MYB proto-oncogene like 2)
- CD52 (CD52 molecule)
- GPM6A (glycoprotein M6A)
- KRT6B (keratin 6B)
- FXYD6 (FXYD domain containing ion transport regulator 6)
- CDC45 (cell division cycle 45)
- FOXG1 (forkhead box G1)
- CORO1A (coronin 1A)
- TRMT5 (tRNA methyltransferase 5)
- IGKC (immunoglobulin kappa constant)
- SYNM (synemin)
- CCL2 (C-C motif chemokine ligand 2)
- GNAS (GNAS complex locus)
- RFTN1 (raftlin, lipid raft linker 1)
- ADD3 (adducin 3)
- DHFR (dihydrofolate reductase)
- DCK (deoxycytidine kinase)
- SYT1 (synaptotagmin 1)
- CXCL8 (C-X-C motif chemokine ligand 8)
- TUBB2A (tubulin beta 2A class IIa)
- FOS (Fos proto-oncogene, AP-1 transcription factor subunit)
- POLE2 (DNA polymerase epsilon 2, accessory subunit)
- PNMA2 (PNMA family member 2)
- EGR2 (early growth response 2)
- SERPINB5 (serpin family B member 5)
- PRKCB (protein kinase C beta)
- THBS2 (thrombospondin 2)
- KRT14 (keratin 14)
- BIRC2 (baculoviral IAP repeat containing 2)
- RTN1 (reticulon 1)
- GINS1 (GINS complex subunit 1)
- PYCR1 (pyrroline-5-carboxylate reductase 1)
- CDK1 (cyclin dependent kinase 1)
- CKAP4 (cytoskeleton associated protein 4)
- ACTG2 (actin gamma 2, smooth muscle)
- PDE2A (phosphodiesterase 2A)
- TNFAIP2 (TNF alpha induced protein 2)
- TRIB3 (tribbles pseudokinase 3)
- INSIG1 (insulin induced gene 1)
- RRM2 (ribonucleotide reductase regulatory subunit M2)
- DCLK1 (doublecortin like kinase 1)
- CXCL14 (C-X-C motif chemokine ligand 14)
- ENO2 (enolase 2)
- CCNE2 (cyclin E2)
- CSTA (cystatin A)
- CD58 (CD58 molecule)
- MYLK (myosin light chain kinase)
- CSRP1 (cysteine and glycine rich protein 1)
- EGR3 (early growth response 3)
- MARCKS (myristoylated alanine rich protein kinase C substrate)
- MMP9 (matrix metallopeptidase 9)
- GFOD1 (Gfo/Idh/MocA-like oxidoreductase domain containing 1)
- ACAT2 (acetyl-CoA acetyltransferase 2)
- PRKAR2B (protein kinase cAMP-dependent type II regulatory subunit beta)
- GINS2 (GINS complex subunit 2)
- IGL (immunoglobulin lambda locus)
- ZFP36L2 (ZFP36 like 2 zinc finger CCCH-type)
- KLF4 (KLF transcription factor 4)
- IGHM (immunoglobulin heavy constant mu)
- SPINK2 (serine peptidase inhibitor Kazal type 2)
- BGN (biglycan)
- CDKN1A (cyclin dependent kinase inhibitor 1A)
- NQO1 (NAD(P)H quinone dehydrogenase 1)
- TAGLN (transgelin)
- SDF2L1 (stromal cell derived factor 2 like 1)
- SERPINE1 (serpin family E member 1)
- SLC2A5 (solute carrier family 2 member 5)
- AKAP12 (A-kinase anchoring protein 12)
- SYNE3 (spectrin repeat containing nuclear envelope family member 3)
- SNAP25 (synaptosome associated protein 25)
- ITGBL1 (integrin subunit beta like 1)
- AQP3 (aquaporin 3 (Gill blood group))
- NAV3 (neuron navigator 3)
- IL2RG (interleukin 2 receptor subunit gamma)
